Silenced gene: CUX1
Species: Homo sapiens
Database: CM4AI KOLF21J CRISPRi Gene Perturbation Atlas, Harmonizome

Up-regulated genes (183):
CCDC27, ITGA8, MAGEA12, COL11A2, UBE2U, MGP, GJB6, SCRN1, CD59, PASD1, ALX4, SLC13A5, DCBLD1, TDO2, CHI3L2, NMUR2, FOXP3, AKR1D1, ZNF20, DKC1, RUNX3, TNFSF10, ZFP14, ATP4B, PIP4K2C,
CCNE1, TATDN1, TAS2R43, KCNA5, MAGEB17, SALL2, PLCH2, PLVAP, CNEP1R1, LRRC74A, AVPR1B, SULT2A1, LRRD1, GGT5, TAF9B, GAD2, GC, AKR7A3, WFDC13, GSTT2, NR2F2, MMP19, TESPA1, MRAS, TMEM184A,
GFI1B, FSHR, NUTM2F, C1QTNF8, NKIRAS1, ACTL10, SECTM1, TMEM86A, SPAM1, PRSS50, CDC42SE1, FFAR4, ENDOU, SLC2A5, NUTM2A, SFTPD, SOX18, WNT11, SPDYE18, GIMAP4, IQCJ, CIMAP1C, MAEA, TPTE, PFN4,
MEOX1, HBZ, THEMIS, PTK6, KCNC2, LOC124906010, TFAP2A, CLDN14, LY6H, NUPR1, DOK2, YIPF7, SPMIP1, CORO6, SPAG6, MAB21L3, BEST3, HACD3, PTH1R, LCE1C, H2BK1, KCNT1, MED27, FOXD1, FKBP6,
S100P, PLAAT4, CEACAM8, TMCO2, ADAMTSL5, PRG4, DLK2, CYP2A13, RCN2, CELF3, TGM5, MAMDC2, SPINK4, FAM216B, MYO1F, RTL9, CIB3, BSCL2, KCNK18, CDK5R2, ALLC, INHBB, ASB17, PECAM1, PDE7B,
PNPLA1, CLEC18A, CD28, VAX2, XKR3, CDKN2B, PIGZ, C19orf67, SH3RF1, ARL6IP4, KCNMB1, PITX3, H1-6, FTSJ3, ZAR1L, ITK, MAGED4, AQP1, ICAM2, KCNA1, PMP2, GPRC5D, THUMPD3, NKAPL, MNX1,
GCM2, DLL4, DRC7, GPR21, NXF3, ACSS3, PPIAL4G, AS3MT, TSKS, LRRC43, ABCG4, SCN2B, RASD1, TJP3, PGR, CHCHD5, EGR2, LAIR1, IL16, GRP, OASL, LYVE1, SPATA2, PCDHB10, PSMD12,
GRHL1, MEOX2, PRB4, TOX, CRYBA4, SCML4, DPH6, LOC107986837
